SBI-0640756_HEC-1-A
Homo sapiens, Harmonizome dataset Tahoe Therapeutics Tahoe 100M Perturbation Atlas

SBI-0640756 perturbation in HEC-1-A cell line (Tahoe Therapeutics)

Set type: drug perturbation
Association: gene-drug perturbation associations by differential expression of gene following drug perturbation
Measurement: gene expression by RNA-seq

Increased expression (100):
- HSP90AA1 (heat shock protein 90 alpha family class A member 1)
- HSP90B1 (heat shock protein 90 beta family member 1)
- MT2A (metallothionein 2A)
- TPM4 (tropomyosin 4)
- ENO1 (enolase 1)
- ASPH (aspartate beta-hydroxylase)
- SRRM2 (serine/arginine repetitive matrix 2)
- PPP1R15A (protein phosphatase 1 regulatory subunit 15A)
- NDRG1 (N-myc downstream regulated 1)
- CTNNA1 (catenin alpha 1)
- HSP90AB1 (heat shock protein 90 alpha family class B member 1)
- PARP4 (poly(ADP-ribose) polymerase family member 4)
- CDCP1 (CUB domain containing protein 1)
- SQSTM1 (sequestosome 1)
- GOLGA4 (golgin A4)
- PTMA (prothymosin alpha)
- RPS3 (ribosomal protein S3)
- DDIT4 (DNA damage inducible transcript 4)
- AKAP12 (A-kinase anchoring protein 12)
- PRELID2 (PRELI domain containing 2)
- FTL (ferritin light chain)
- GOLGB1 (golgin B1)
- AKAP9 (A-kinase anchoring protein 9)
- DSPP (dentin sialophosphoprotein)
- CAPN2 (calpain 2)
- LDHA (lactate dehydrogenase A)
- RPL4 (ribosomal protein L4)
- LOC102724023 (glutamine amidotransferase class 1 domain containing 3B)
- PLEC (plectin)
- ANGPTL4 (angiopoietin like 4)
- TPI1 (triosephosphate isomerase 1)
- PLAUR (plasminogen activator, urokinase receptor)
- TTC3 (tetratricopeptide repeat domain 3)
- BPTF (bromodomain PHD finger transcription factor)
- KIF5B (kinesin family member 5B)
- DHRS2 (dehydrogenase/reductase 2)
- ITGA6 (integrin subunit alpha 6)
- RAPGEF6 (Rap guanine nucleotide exchange factor 6)
- COG6 (component of oligomeric golgi complex 6)
- PLAU (plasminogen activator, urokinase)
- COPA (coat protein complex I subunit alpha)
- DSG2 (desmoglein 2)
- GALNT12 (polypeptide N-acetylgalactosaminyltransferase 12)
- RPL26 (ribosomal protein L26)
- N4BP2L2 (NEDD4 binding protein 2 like 2)
- NPM1 (nucleophosmin 1)
- CALM2 (calmodulin 2)
- ERRFI1 (ERBB receptor feedback inhibitor 1)
- SPAG9 (sperm associated antigen 9)
- CANX (calnexin)
- TPM3 (tropomyosin 3)
- EPC2 (enhancer of polycomb 2)
- RSL1D1 (ribosomal L1 domain containing 1)
- NEK1 (NIMA related kinase 1)
- BRD2 (bromodomain containing 2)
- EIF3A (eukaryotic translation initiation factor 3 subunit A)
- ITPR3 (inositol 1,4,5-trisphosphate receptor type 3)
- ENO2 (enolase 2)
- LASP1 (LIM and SH3 protein 1)
- AP3B1 (adaptor related protein complex 3 subunit beta 1)
- LAMC2 (laminin subunit gamma 2)
- SETX (senataxin)
- DNAJA1 (DnaJ heat shock protein family (Hsp40) member A1)
- FCHSD2 (FCH and double SH3 domains 2)
- TMF1 (TATA element modulatory factor 1)
- KRT19 (keratin 19)
- NRDC (nardilysin convertase)
- SET (SET nuclear proto-oncogene)
- CEMIP2 (cell migration inducing hyaluronidase 2)
- DIAPH3 (diaphanous related formin 3)
- SERPINB1 (serpin family B member 1)
- EGR1 (early growth response 1)
- SP100 (SP100 nuclear body protein)
- BHLHE40 (basic helix-loop-helix family member e40)
- TLN1 (talin 1)
- PHC3 (polyhomeotic homolog 3)
- NUP58 (nucleoporin 58)
- GYS1 (glycogen synthase 1)
- SF3B1 (splicing factor 3b subunit 1)
- SRSF11 (serine and arginine rich splicing factor 11)
- TMEM87B (transmembrane protein 87B)
- GATAD1 (GATA zinc finger domain containing 1)
- TUBB6 (tubulin beta 6 class V)
- JUN (Jun proto-oncogene, AP-1 transcription factor subunit)
- CEP350 (centrosomal protein 350)
- MYL12A (myosin light chain 12A)
- PDXDC1 (pyridoxal dependent decarboxylase domain containing 1)
- ZFP36L1 (ZFP36 like 1 zinc finger CCCH-type)
- RSRC2 (arginine and serine rich coiled-coil 2)
- ITGB4 (integrin subunit beta 4)
- MBD5 (methyl-CpG binding domain protein 5)
- POM121C (POM121 transmembrane nucleoporin C)
- S100A11 (S100 calcium binding protein A11)
- ERBIN (erbb2 interacting protein)
- STXBP4 (syntaxin binding protein 4)
- MYL6 (myosin light chain 6)
- RRBP1 (ribosome binding protein 1)
- EPRS1 (glutamyl-prolyl-tRNA synthetase 1)
- GNAS (GNAS complex locus)
- CALD1 (caldesmon 1)

Decreased expression (100):
GAPDH, ITGB8, RHEX, TBL1XR1, PAX8, WWC1, ZBTB20, RBMS3, ANKRD17, RPL23, TMSB10, MKLN1, FNDC3B, SBF2, ECT2, IGF2BP2, ANKRD10, TPT1, SIPA1L3, TXNRD1, RPL32, KPNA4, PUM2, RHOA, YWHAZ,
PUM1, NEDD4L, ADAM10, RPS11, RNF145, PPP2R2A, RAB3GAP1, LUC7L3, PTPRK, PTK2, NF1, JAZF1, POTEF, RPL8, TAOK1, BIRC6, UTRN, APP, UBE2E2, ACACA, UBE2D3, SSH2, RPS24, UGCG, BICC1,
JMJD1C, G3BP1, ANKRD33B, VMP1, ZNF292, ANKRD28, SVIL, DHX9, KDM6A, BICD1, ALCAM, KRT7, SLMAP, LPP, TNFRSF10B, PARD3B, SETD2, DNM2, RPS25, TCERG1, PPDPF, ERO1A, GATAD2A, SEMA3C, RPS6,
USP9X, MICAL3, RPLP0, LRRFIP2, PGK1, SPIDR, NHS, ANXA2, RPS23, GNB1, AHCTF1, NDUFAF2, CRIM1, ATXN1, NR6A1, CTNNB1, NAA15, WDR43, SYNCRIP, SIK3, TFDP2, FAF1, LRPPRC, RPS4X, TRIO
